BRD-A79768653_sirolimus_BT20_24_h_1.11_um
Homo sapiens, Harmonizome dataset LINCS L1000 CMAP Signatures of Differentially Expressed Genes for Small Molecules

Set type: small molecule perturbation
Association: gene-small molecule associations by differential expression of gene following small molecule perturbation
Measurement: gene expression by L1000 assay

Increased expression (70):
1060P11.3, ALDH6A1, CAST, CCDC28A, CCNG2, CDH11, CDKN1C, CP, CRABP1, CRIP1, CYBRD1, DAB2, DDAH2, DEFB1, DLK1, DNAJC12, DSP, F13A1, FGFR2, FTH1, GABARAPL2, GADD45B, GATM, GOLPH3L, GPM6B,
GRB7, GRN, H1-2, HBP1, HDAC5, HMOX1, HSPA1A, IL6ST, ITPR2, JADE2, JUND, KDM5A, KLHDC2, KLHL24, LGALS9, MAL, MAN1A1, MARCKS, MYB, NDRG2, NEAT1, PCM1, PDCD4, PDGFD, PLAGL1,
PLSCR4, RAB13, RAB31, RAD21, RNASE4, RTN2, SCGB1D2, SCGB2A1, SCGB2A2, SELENOP, SHTN1, TCF7L2, THBS1, TNS3, TRAPPC6A, TUBA1A, TUBB2B, TWIST1, YPEL5, ZFHX4

Decreased expression (54):
GSTM3, AKR1C2, F3, MRPL17, RRAS2, HOMER1, ELOVL6, IGFBP2, NME1, LAMB3, ACO1, ID1, TPM1, CCDC86, QPCT, TMEM126B, TLCD3A, GLRX3, GTPBP4, EFNB2, ODC1, NOP56, SPON1, STOML2, PLOD2,
CXCL9, MORC4, IL2RG, TMEM158, SRM, POU2AF1, FLRT3, MMP12, MICAL2, TESC, MRPL12, IFRD2, G0S2, TMX2, TSR1, IPO5, BZW2, ACTG2, PLN, PCP4, ENO1, TSPAN8, ITM2A, SAMD4A, AKR1C1,
CTSE, GGCT, TGFA, AMMECR1
